Gene list: Methimazole
Species: Homo sapiens
Database: Enrichr library LINCS L1000 Chem Pert Consensus Sigs
Set type: genes differentially expressed after treatment with a drug or compound
Resource: https://maayanlab.cloud/sigcom-lincs/#/Download

Up-regulated or higher (244):
ACOX2, ACP5, ACSL3, ACTN1, ACTR2, AHCYL1, ALDH1A2, ALDH1A3, ALOX5AP, AMACR, AMD1, ANP32E, ANXA3, APOA2, AR, ARHGDIB, ASPM, ATAD2B, ATP2B4, ATP6V1G1, AUTS2, BAZ2B, BICD2, BSPRY, C1QA,
C1QB, C2CD5, C5AR1, CALML5, CAPRIN1, CASP10, CAVIN1, CCNA2, CD74, CDC42BPB, CDS1, CEACAM6, CENPF, CENPU, CEP55, CEP70, CHD9, CHST11, CITED1, CKAP4, CLDN3, CLEC5A, COBLL1, COG7, COL4A5,
COL4A6, CPVL, CUL4B, CXCL11, CXCL9, DAAM1, DEGS1, DMXL2, DNTT, DPYD, DPYSL3, DTL, DUOX1, E2F2, ECPAS, EFR3A, ENO2, EPHB2, EPN2, ERAP2, ESR1, ETV1, EXT1, FAM120A, FAT2,
FBXO11, FBXW2, FCN1, FGL2, FLNA, FN1, FOXM1, G6PD, GALNT14, GALNT7, GLS, GNAQ, GNPTAB, GPNMB, GREB1, GRSF1, GSDME, HERC5, HES1, HIPK1, HIRA, HK3, HLA-DPA1, HLA-DQA1, HLA-DQB1,
HLA-DQB2, HLF, HMG20B, HMGB2, HNRNPH3, HSD17B6, HTRA1, ID4, IDH1, IFT57, IGFBP2, IGLL1, IGSF3, IL13RA2, INSM1, IPO13, ITGAM, ITGB2, KANK1, KCNMB1, KDM3A, KIF14, KIF20A, KLHL23, KLK2,
KLK3, KRT15, LAMC1, LAMP2, LEF1, LMNB1, LPP, LTF, LYPD1, MALL, MCM6, MCUB, ME2, MEF2A, MEIS2, MGP, MLLT3, MTRR, MYB, MYH10, MYOF, NCKAP1L, NFIC, NPY, NRCAM,
NRP1, NUSAP1, NXN, PALLD, PARVB, PBX3, PCP4, PDE9A, PDGFC, PDIA3, PDLIM3, PDLIM7, PER3, PFKP, PGAP1, PHF2, PHLDA2, PLBD1, PLCB1, PLN, PLOD2, PNMA2, PPP1R12A, PRC1, PRKAR2B,
PRPF4, PRUNE2, PTPA, PTTG1IP, RAB11FIP2, RAB25, RAB27A, RAB38, RAD23B, RAP2C, REEP1, RGS17, RHOB, RIPK4, RNF130, RPRD2, RRBP1, RRM2, RUFY3, SCAMP4, SCG5, SCN3A, SEMA4D, SERPINB2, SHTN1,
SLC39A6, SLC39A8, SLC5A6, SMAD1, SMAD6, SMC1A, SNX10, SOBP, SORBS2, SPDL1, SPP1, SPRY2, SRD5A1, SRRM1, STAT1, STK26, SUCO, SULT2B1, SVIL, TACSTD2, TARBP1, TARP, TCTA, TFAP2C, TGM2,
TLE2, TMEM158, TNC, TOP2A, TPM4, TPSB2, TRAPPC11, TRIB2, TUBB6, TUBGCP3, TYMP, USP18, USP7, VANGL1, VLDLR, WASHC4, WWTR1, YME1L1, ZNF518A

Down-regulated or lower (248):
ALDOB, HEPH, FADS3, DAXX, TIMP1, CUTA, TNFAIP6, WIF1, INHBB, NDRG2, RPS4Y1, AKR1B10, CXCL2, NFATC1, DAAM2, S100A10, GMDS, CXCL8, PPP1R16B, EIF1AY, IL1R2, CLCA1, KRT8, STK10, NNMT,
CEACAM7, PCK1, ENPP2, MUC13, TCTN2, SELENOP, VCAM1, IGFBP5, FABP1, S100P, CHEK2, ADRA2A, SLC12A2, LXN, CD36, NDUFV2, MS4A1, CASP7, DOK5, SNAI2, RNASET2, STC2, ADAM28, VNN1, COX7A1,
ITM2C, MMP19, SELENBP1, GCNT3, TST, NPTX2, SLC26A3, TFF3, MT1HL1, GABARAPL2, SEMA5A, GOT1, PAF1, SDC4, LYVE1, ANXA1, PTGS2, SERPINB6, MAL, ETNPPL, HSPH1, FAHD2A, PLCD1, ECI2, EDN3,
AREG, SVEP1, ADAMTS5, CPT1A, ZNF586, PLSCR3, HGF, PPIF, TM4SF4, FGFR2, TFF2, CALB1, COX4I1, CCL21, ACKR1, RAB29, CCL20, PPOX, ASS1, RAB13, FGFR1, AKR1C2, MT1G, EVI2A, FGF9,
SLC38A1, CXCL14, UGT2B17, ADD3, TRIM29, HSD17B2, ACAT1, SST, PCCA, PUF60, CXCL12, F2RL1, AQP1, GREM1, TNNT1, ASPA, CDH17, AK5, SPINK1, DSG3, MT1E, TRIM22, LPAR2, EEF1D, PABPC4,
KCNJ2, SPINK4, GRAMD2B, MT1M, C3, S100A2, MRE11, HOXC6, EIF3G, RASGRP3, KRT5, ITPR3, CYBA, TSC22D3, GPA33, ACSL5, LTB, LOX, PRRG1, PDGFD, PENK, HSPB8, PSAT1, TAC1, JAM2,
DALRD3, DUSP3, CLIC5, HSPA8, FA2H, FXR1, NTRK2, ARID5B, MFAP5, NADSYN1, FCGR3B, PI3, SOX9, ARHGEF40, FCGBP, ZNF395, FAH, PBLD, SSPN, EFHD1, CXCL5, VNN2, TCN1, GPX2, MT1X,
PRSS3, CXCL1, GSTA1, PTGDS, MUC5AC, PDCD4, SERPINI1, SLC39A14, GPR137B, ACAA2, ABCA8, PID1, MT2A, RARRES1, MAMLD1, ANXA10, MXRA7, MT1F, FUT8, CA2, TGIF1, ALPL, ERGIC3, PLAAT3, DCTPP1,
CYP3A5, INHBE, UGT2B15, RTN2, CXCL13, WDR45, MT1H, STC1, GSTM3, KRT20, AIP, AKR1C3, CLU, KDM5D, PCOLCE, NDE1, CFD, AKR1C1, RAB11FIP1, CHAC1, CEMIP, RAB40B, SNAP25, NPRL2, ADH1C,
ASNS, SQSTM1, IL1R1, LGALS4, MBTPS1, PHYH, MUC2, CXCL6, TSPAN1, ANPEP, NDUFV1, CIAO3, IL6, MMP3, TFRC, BCAS1, EIF3F, ADIRF, PCSK6, KRT17, PDK4, AKR7A2, EDNRB
